# EMD

Organism: Homo sapiens
Source: Harmonizome dataset CM4AI KOLF21J CRISPRi Gene Perturbation Atlas
Set type: gene perturbation
Association: gene-gene perturbation associations by differential expression of gene A following perturbation of gene B
Measurement: gene expression by RNA-seq

emerin. Emerin is a serine-rich nuclear membrane protein and a member of the nuclear lamina-associated protein family. It mediates membrane anchorage to the cytoskeleton. Dreifuss-Emery muscular dystrophy is an X-linked inherited degenerative myopathy resulting from mutation in the emerin gene. [provided by RefSeq, Jul 2008] (NCBI Entrez Gene Database, 2010)

Increased expression (224):
TEX29, CFAP74, DHRS9, PAGE4, SYTL4, NELL1, KCNS1, TEKT1, PAG1, HSPA6, OXER1, CAMK2A, ABCB11, FYB2, C1orf146, CFAP99, PXT1, PLAAT2, GPRASP3, ACTR3C, DAW1, ARHGDIG, SPAM1, P2RY2, SPINK6,
SLC26A9, SBK3, TALDO1, NR1H4, PDE6C, NTRK1, LAPTM5, TMEM212, RGL4, CST11, PDYN, ZNF467, SLC9C2, GFI1, ANKRD34C, STRA8, BIRC7, NOTUM, MS4A15, RGPD3, ARHGEF10, TLX3, SCNN1G, TM4SF1, DSG3,
SOX14, SOX18, OR2B6, GLYAT, FOXR1, RSPO1, DLX4, SYCP1, CIMIP2A, ALDOB, PLG, LTB4R2, TRPC7, ELOVL3, STX11, FOXN4, ADRB1, CES4A, DEFB108B, STYXL2, LOC124903372, TMEM238L, H3C14, GARIN1A, ELOA2,
PLPP4, PIERCE1, SMIM41, PROZ, FOXC2, KHDC1L, ACP5, PTP4A1, MAL, TACR2, C1orf87, RAB44, IL12RB1, ZNF436, SCRT1, NHLRC1, MIP, SOAT2, ACE2, GDF6, GPR84, BLNK, GJD2, C6orf118, TBX3,
NKX3-1, TMEM86A, SEMG1, ARHGAP20, IGFBP5, HBE1, OXGR1, C11orf97, CYP2C18, TIGD3, IL21R, VAX2, UBE2D1, CLEC7A, AQP1, CYP2C19, FUT5, NUTM2F, ALOX5AP, TMIGD3, AGR2, PRND, RORC, JSRP1, PBK,
B4GALNT4, SYNGR4, BCL2L15, MYLK2, OR13G1, C1orf105, KCNA7, ESPNL, OTP, SLC17A8, CHIT1, CFAP47, RNASE11, SLC32A1, WFDC9, F2RL2, MAB21L1, CHI3L1, RAB40AL, MRPL11, TEX12, SMPD1, SNTN, ASCL5, PITX1,
AMIGO3, VTA1, MS4A6A, PSG8, RPEL1, TPRX1, CAMK1G, DDX53, NWD1, NMUR2, LBX2, OR5V1, C17orf78, GPRC5D, POPDC2, TICAM1, TGM2, BIN2, GRAPL, UNC93A, VIRMA, INTS3, H3C12, PDE1B, ADAM29,
CPLANE2, FBLN7, SRF, RAB12, ARHGEF12, CAND1, PLD5, TERF2IP, OSER1, RNLS, HDGF, PDIA6, RWDD1, COL24A1, SLC25A30, MYBPC2, TKFC, HEXB, BTBD10, TMEM184A, TEAD3, EIF4H, FKBP2, TMEM35B, DENND6A,
OSGEPL1, LRCH1, TMED10, EPHB4, KHK, NOTCH2NLC, ANGPT2, MEGF10, PTMA, NGFR, SRP14, DRC2, CPN1, EXT2, OXTR, JMJD1C, TARBP2, NUDT18, ORMDL1, HPS6, MYL11, NOXA1, FBXW10B, STX17

Decreased expression (113):
PON3, FUT4, PRSS50, SPAG4, CRIP2, GYPE, TFPI, ITK, AMDHD1, COL6A6, WDR48, NR1I3, PCDHB11, SPDYE6, FBLN5, CHRNB4, MUC1, PGAM2, COL4A1, RNF39, SLC22A6, CLCF1, PIGM, CLSTN1, SPTBN5,
KCND3, FCRLB, DMRT2, SLC2A7, CDH22, H2BC13, PEAK3, FAM151A, C10orf143, MLIP, TTC36, MTMR11, BAHCC1, MPPED1, SERPINA5, PEAR1, LRRK2, C1orf115, PPP1R9B, RPS6KA2, AOAH, DXO, MTNR1A, ZNF140, GNG10,
TMEM80, FCRL5, LNPK, PRPSAP1, ZNF697, VPS11, GRHL2, ID4, UNC5A, NAA35, ANO9, UBE2Z, RYR1, RPN2, METTL6, STXBP6, FAHD1, GLA, NETO2, PTP4A3, PPM1N, KMT5A, HMGA2, PAXIP1, ARK2C,
ZNF506, CHCHD6, GPRIN3, ENTR1, LRRIQ1, AMER1, LOC124904542, BLOC1S3, NFKB1, NEK9, GNB1, MEF2B, CBX3, PPP6R2, PANK1, NINJ1, RIBC2, TMEM61, CCDC7, PPT1, PUM3, L3MBTL1, EPPK1, PNMA8B, ENPP1,
IRAK4, TARS3, SMIM29, IFT122, COL23A1, FRMD4B, RAB28, CGAS, NAA60, SLC3A1, ADAMTS16, RUMY3, TMEM131L
